CPC012 HT29 6H-BRD-K07850148-10.0
Homo sapiens, Enrichr library LINCS L1000 Chem Pert

Set type: genes differentially expressed after treatment with a drug or compound
Resource: https://clue.io/

Up-regulated or higher (17):
- CACYBP (calcyclin binding protein)
- INPP5B (inositol polyphosphate-5-phosphatase B)
- DCAF11 (DDB1 and CUL4 associated factor 11)
- PLEKHH3 (pleckstrin homology, MyTH4 and FERM domain containing H3)
- ECEL1 (endothelin converting enzyme like 1)
- NPR2 (natriuretic peptide receptor 2)
- EP400 (E1A binding protein p400)
- DSG2 (desmoglein 2)
- OGFRL1 (opioid growth factor receptor like 1)
- CLPX (caseinolytic mitochondrial matrix peptidase chaperone subunit X)
- CBFA2T2 (CBFA2/RUNX1 partner transcriptional co-repressor 2)
- BATF (basic leucine zipper ATF-like transcription factor)
- DLGAP4 (DLG associated protein 4)
- CA12 (carbonic anhydrase 12)
- ARHGAP28 (Rho GTPase activating protein 28)
- DLGAP1 (DLG associated protein 1)
- NOTCH1 (notch receptor 1)

Down-regulated or lower (5):
- ACBD3 (acyl-CoA binding domain containing 3)
- BABAM2 (BRISC and BRCA1 A complex member 2)
- LINC00574 (long independently transcribed non-coding RNA 574)
- ZNF83 (zinc finger protein 83)
- ZNF862 (zinc finger protein 862)
